Gene set: SA-90471
Species: Homo sapiens
Database: Enrichr library LINCS L1000 Chem Pert Consensus Sigs
Set type: genes differentially expressed after treatment with a drug or compound
Resource: https://maayanlab.cloud/sigcom-lincs/#/Download

Up-regulated or higher (244):
ADA AGPAT2 AGT AK4 AKR1C3 ALDH1A2 ALOX5AP ARHGDIB ARHGEF12 ARMCX2 AURKA BCAM BCAT1 BEX3 BHMT2 BIRC5 BMP2 BSG CA12 CA2 CA9 CALM3 CASP10 CBS CCL20
CCN3 CCND3 CD151 CD9 CD99 CDC20 CDC42BPB CDCA3 CDH6 CELSR1 CHD7 CHI3L1 CHMP4A CHN2 CKB CLEC2B COG2 COL9A2 CPE CPVL CREB1 CTSD DBN1 DCHS1 DKK3
DLGAP5 DLK1 DMPK DOK5 EBI3 EHD2 EIF5 EMX2 ENO2 EPHA3 ERBB2 FADS2 FBN2 FCGBP FCGRT FHL1 FLT1 FOSL1 FOXF2 FOXM1 GAL GALNT6 GFAP GMFG GNG4
GOLT1B GPRC5B GPX1 GPX4 GRINA GSDME GTSE1 GUCY1B1 HACD1 HLA-B HMG20B HMGCS1 HOMER3 HOPX HOXB2 HOXB6 HOXB7 HOXC10 HSDL2 HYOU1 IFI44 IFNGR2 IGF2BP3 IGFBP2 IGFBP6
IL13RA2 INTS3 IPO13 ITGA3 ITGB2 JADE2 KCNJ16 KCNJ2 KDM3A KIF15 KIF20A KIF23 KLK10 LAMP3 LAPTM5 LEF1 LOX LPAR1 LPL LST1 LY96 LYPD1 MDK MGAT4B MMP13
MRPS16 MRTO4 MSL1 MTMR11 MTRR MXRA5 MYBL2 MYO1D NDRG1 NEFH NES NETO2 NKX2-2 NME4 NMU NPTX2 NQO2 NRCAM NREP NUP62 OLIG2 OXTR P2RX4 P4HA1 PAPSS2
PARP2 PBX1 PCGF2 PDE4A PDGFA PDGFC PDGFD PDLIM7 PDZK1 PDZK1IP1 PEA15 PEG10 PGAM1 PGGHG PIP4K2B PLIN2 PLK1 PLTP PNMA2 POLE2 POLR2L PSMB3 PTN PTP4A3 QKI
RADX RBPMS REEP1 RGCC RNF128 RYR1 SCG2 SCG5 SDC3 SGCB SH3TC1 SIX6 SLC12A8 SLC17A5 SLC1A3 SLC2A4RG SLC2A5 SLC39A4 SLC6A8 SMCO4 SNCA SNX7 SORBS3 SPAG5 SPARC
SPC25 SPINK2 SRC SRM SSBP2 SULT1C2 SUMO3 SYNJ2 TAF9B TCEA2 TCEAL9 TENM1 TENT4A TGFB1 TGFB3 THOC6 THY1 TIMP3 TLR4 TMEM106C TMEM259 TNFRSF11B TNIK TRAF5 TRIP6
TSPAN12 TWIST1 TYMS UBE2C UBE2M VPS72 WSB1 YBX3 ZEB1 ZFPM2 ZIC1 ZNF117 ZNF22 ZNF266 ZNF302 ZNF32 ZNF395 ZNF512B ZNF91

Down-regulated or lower (245):
ABCA8, ACKR1, ACOT13, ACP5, ACSM3, ACTA2, ACTG2, ACTR3B, ADD3, ADH1B, ADRB2, AGTR1, AKAP12, AKR1B10, ANKS1A, ANXA1, APOD, AQP3, AREG, ARPP19, ATP1B3, C1S, C3, C4BPA, CAPN3,
CAST, CCL19, CCL5, CCN1, CCP110, CCR2, CD38, CD55, CD59, CD96, CDH1, CDKN1A, CEACAM5, CEACAM6, CEACAM8, CLCA4, CLCN3, CLDN7, CLIC4, CNN1, COBL, COL14A1, CPA3, CRISP3, CRYZ,
CSF2RB, CSGALNACT1, CSRP1, CST1, CSTA, CTSW, CXCL12, CYB5R1, CYCS, CYFIP2, CYP1B1, CYP4B1, CYP4F3, DDX10, DDX21, DHRS2, DNAJB1, DNMT1, DSG3, DSP, DSTN, ELF5, ENTPD3, EPCAM, FGF13,
FGL2, FOSB, FXYD3, FYB1, G3BP1, GABRP, GALNT3, GCA, GDF15, GFPT2, GPD1L, GPM6B, GPX2, GREM1, GULP1, GYG1, GZMB, GZMK, HGF, HLA-DOB, HLA-DPA1, HMOX1, HSD11B2, HSPA1A, HSPA6,
HSPH1, IDE, IDO1, IL1R1, IL6, INHBA, INSL4, IRF6, JUP, KIF5C, KIT, KLRB1, KLRK1, KRT14, KRT15, KRT23, KRT5, KRT6A, KRT6B, KRT81, KYNU, LITAF, LRRFIP1, LTF, LXN,
LYZ, MAGEA12, MAGEA3, MAGEA6, MAOA, MAP1LC3B, MBNL2, MFSD1, MICAL2, MICU2, MINPP1, MKNK2, MPO, MSH6, MT1G, MT1M, MT1X, MYH11, NCALD, NDRG2, NEBL, NKG7, NMRK1, NOTCH2, NPTN,
NR2F2, NR4A1, NR4A2, NUDT9, NUPR1, OAT, OLFM4, OPN3, P2RY14, PALLD, PAPSS1, PCDH9, PHLDA2, PID1, PLPP1, PLPP2, PLXNC1, POSTN, PPM1H, PPOX, PPP3CA, PRF1, PRKACB, PRSS3, QPCT,
RAD23B, RGS4, RNF6, RSL24D1, RTN1, S100A11, S100A14, S100A7, S100A8, S100A9, S100P, SARAF, SAT1, SEC23B, SELENBP1, SEMA4C, SERINC5, SERPINA1, SERPINA3, SERPINB3, SERPINB4, SERPINB5, SERPINB7, SERPINE1, SERPINF1,
SFN, SFRP1, SFRP4, SGK1, SH3YL1, SKAP2, SLC19A2, SLC1A1, SLC20A1, SLC27A2, SLC30A1, SLC6A14, SMARCA2, SNAP23, SOX10, SPIB, SPINT2, SPTSSA, STAP1, STAR, STIMATE, STN1, STOM, STX1A, TACSTD2,
TAGLN, TBPL1, TCN1, TGIF1, THBD, TMPRSS2, TOB1, TP63, TPPP3, TRAPPC2, TRIM29, TSPAN1, TSPYL1, TXNRD1, UBE2A, USP22, VCL, VPS13C, XPNPEP1, ZEB2
